Minodronic acid_SK-MEL-2
Homo sapiens, Harmonizome dataset Tahoe Therapeutics Tahoe 100M Perturbation Atlas

Minodronic acid perturbation in SK-MEL-2 cell line (Tahoe Therapeutics)

Set type: drug perturbation
Association: gene-drug perturbation associations by differential expression of gene following drug perturbation
Measurement: gene expression by RNA-seq

Increased expression (100):
VIM, ANGPTL4, GAPDH, AKAP12, SFTPA2, HSP90AB1, RPS3, MYH9, SERPINE2, HSP90AA1, TMSB10, ENO1, HSP90B1, PTMA, PGK1, HSPA5, SPTBN1, SQSTM1, MT2A, PLEC, TM4SF1, NAP1L1, HNRNPA2B1, SERPINA3, STAT1,
PKM, CCND1, IFI6, HNRNPU, XRCC6, CTNNA1, FLNA, TPT1, B2M, DST, ASPH, RPS6, RPS12, RPL37A, PARP14, AHNAK, RPLP1, HLA-B, RNF213, CALM2, LDHA, NPM1, HNRNPH1, YWHAB, RPS27A,
NDRG1, ST13, ACTN1, RACK1, RPL23, FTL, RRBP1, EEF2, YWHAZ, ANXA2, RPL38, LMNA, TPI1, ICAM1, HSPA8, IFIT3, PDE4D, TNIP1, NONO, CANX, FLNB, CTTN, DDX5, SEPTIN9, RPS8,
RPL19, PFKFB4, SMAD3, MSN, FRMD4A, TPM3, PLAT, HMG20B, DNAJA1, RPLP2, SET, MACF1, RPL11, DYNC1H1, HNRNPA1, PRELID2, CTSB, NFE2L1, NRG3, LOC112694756, PTTG1IP, RPS13, UBR4, ARL6IP1, CALR

Decreased expression (100):
IMMP2L, LSAMP, FN1, LINGO2, UBE2E2, ZCCHC7, GOLGA4, SREBF2, DLGAP1, GBE1, TENM1, POTEF, AKT3, TSC22D2, RAB7A, NLGN1, GLS2, IL1RAPL1, CXCL8, PCBP2, COG5, BIRC6, ERBIN, GDAP2, MARCHF1,
MMAB, FBXW7, VMP1, KIF5C, CLIP4, RBM25, GPHN, RBMS3, RPS6KC1, TIMP2, LRPPRC, CCNL1, STRN3, EVI5, RAPGEF6, SLC4A7, SEC24A, HMGA1, AKAP9, MON2, LINC02798, ZFYVE16, NBAS, SBF2, PUM2,
DCBLD2, THOC2, NOTCH2, ARB2A, NEDD4L, DHFR, GSK3B, FNIP1, ATXN2, MEMO1, ANKRD17, KAZN, CLEC2D, ARL15, TUT4, ZNF644, HNRNPC, PCNX1, RABGEF1, AHCTF1, FSTL5, AFTPH, TBL1XR1, RBPJ, ZNF207,
RNF145, FER, BRAF, SMURF1, WDPCP, ATRN, SMARCC1, ATP2C1, DNAH14, ARHGAP26, SLC25A26, TUSC3, MARCHF7, DHX15, ATP13A3, NF1, DHX36, TRIQK, ULK4, SRP54, NKTR, SNX13, CNOT1, RB1CC1, STAU2
